Set: Expression In Cerebrum Of 27 Wk R6/1 HD Mice GSE3621
Species: Homo sapiens
Database: Enrichr library HDSigDB Human 2021
Study: GSE3621
Set type: gene signatures collected for Huntington's disease research
Resource: https://www.hdinhd.org/

Genes (487):
TPX2, SEMA4A, ETNPPL, NAB2, CHI3L1, TUBA8, CYP51A1, MNDA, NOS1AP, CD82, COL19A1, SLC6A3, RGS8, PCSK2, POLR2A, PMCHL1, RASGRP1, C1QL2, KCNT1, ONECUT2, LTBP2, CP, MYO5B, SEMA3D, IFI27,
NPY2R, PLCH2, FCHO1, CA11, KCNQ5, PAPSS2, PDE7B, CCNI, PPP1R1B, RREB1, LGALS9C, IFI35, NPY, NFYA, NPAT, STARD8, PMCH, TRHDE, HRH3, WIPF3, DUSP14, CCDC28B, KCTD16, CAMK2A, MARCHF11,
KLF10, CXCL14, NR4A3, NPPC, CLCN1, ID2, GSG1L, CABP7, LGALS3BP, ZMYND8, CBX4, PDZD2, RIN1, LINC02210-CRHR1, PSD2, BBLN, GPR83, FEZF2, ARMC8, TSPOAP1, KCNN1, PITPNM2, ERC2, ITPKA, MRLN,
GP1BB, RGS16, AK5, IGFBP5, PTHLH, ARPP19, RPH3A, RBIS, TLCD1, ECEL1, HABP4, PARP9, CPLX2, UGT8, ATAD2B, FIBCD1, PMM2, HAPLN1, PLXDC1, STRIP2, BRCA1, HERC3, NDRG2, HFE, PLA2G5,
KCTD4, DIO2, PRADC1, SLC1A2, SERPINB1, SLC24A4, ZNF606, HTRA1, CHN1, IFIT1B, SAMD9L, GBP7, OXT, ALDOC, CRABP2, OVOL2, NGEF, CAMKV, DPYD, VIP, NOS1, HPCA, WSCD2, PRMT8, GARNL3,
NEXN, ASGR1, SHISA6, CARTPT, GRM4, LAMP5, KLK6, PDPN, TMEM132A, PRKCG, HSPA1B, FAM53B, IRF7, CLCN2, TYRO3, GBP2, HLF, IFIT1, SIN3B, RTP4, IFI27L2, KCNIP2, RGS14, ITPR1, KCNJ9,
ARPP21, SYNDIG1L, TSPAN2, CA7, FAM117A, BST2, TAMALIN, SSTR2, QRFPR, NECTIN3, BAIAP2, PROSER2, TRIM25, HAPLN4, SBK1, ZMYM3, SFMBT2, JUNB, MCF2, TAF15, CAPN10, LMAN1, NTSR2, RASL10A, DCLK1,
RPS20, NPTX2, IER5L, SLC39A2, CIDEA, CROCC, DSP, TM6SF2, MARCKS, KRT222, CRH, PYHIN1, TCERG1, HTR1D, MT2A, DUSP5, KIT, NNAT, GPRC5B, SMOC2, DUSP1, RASD1, CCND1, DRD2, MYH7B,
TPM3, TRPC3, CATSPERZ, WFS1, LYPD6, DMKN, KCNIP4, IFITM1, PDLIM7, AKAP5, PSMB8, CRHBP, CFAP300, ABI3BP, COMMD3-BMI1, SSBP4, PLK5, ZC3HAV1, AFF2, LGALS9, MYH6, ADORA2A, PLD6, PRKCB, IQCJ-SCHIP1,
TSPAN11, FOSL2, LINGO1, RAMP3, PARP12, PLVAP, RGS9, CA12, CAMKK2, LGI4, AGT, FAM107A, INSL5, ACVR1C, CEP89, KCNH3, GRM3, PENK, TXLNG, ATP5MC1, COL5A1, TCF7L2, CA4, ENC1, TMEM132D,
ATP2B1, SNRK, WDFY1, OGN, HS3ST2, COL18A1, BMI1, MSMO1, GPR88, CA2, NPTX1, MRI1, SYT7, CACNG6, GRK5, GBP4, GPR6, APOD, FGFR3, RFLNB, MALAT1, SOCS2, PCP2, GRIA3, APLNR,
DDIT4L, AK4, IL33, DDN, RGS4, H2AC4, GADD45GIP1, RGS20, H2AC8, ANKRD33B, INF2, SLC10A4, RHBDL3, SCHIP1, RSPO2, USP2, PLEKHG4, EPOP, CPLX3, PCP4, PRKG2, AK4P3, TNNC1, RSKR, EGR2,
MFGE8, TPH2, PRKCD, MYO9B, GLUL, KCNV1, GJA1, KCTD1, CD70, RGS13, JMJD1C, ANKRD63, GABRA2, HOMER1, ABCA1, ALOX12B, GRIK1, SPINK8, GUF1, MYBPC3, XPA, GRM2, ABCC8, ITIH3, SCN4B,
IRGM, GABRD, FMOD, RAB3C, ETFBKMT, SFSWAP, DGKZ, CALB1, SYNPO2, DOC2B, BMP5, PLPP3, IL20RB, EOMES, SYNPO, PLP1, CGA, FADS1, PDE10A, FRG1, SEPTIN3, GNG13, MATN2, LPCAT2, IFIT3,
PAMR1, GMPPA, CRHR1, FAIM2, PDP1, OVGP1, CACNG3, SSTR4, BMP4, IFI44, ZFP64, ATP2B2, THRSP, ADAMTS3, PER3, RSPH10B2, PDYN, IFI27L1, GRP, PPP1R16B, NFE2L3, TLE2, CCK, SST, SLC6A11,
CACNA2D3, PMEPA1, SEPTIN5, ANGPT1, SDR39U1, RGS11, PPP1R3C, LGALS9B, AVP, CCN2, ANO3, LYPD1, FGF11, PLA2G4A, NTNG1, SLC18A2, MT1X, IGFBP2, GPRC5C, TPBG, F3, IFITM2, HSPA1A, DDC, CABP1,
CEP95, IFITM3, SLC5A5, CKS2, OASL2P, RSPH10B, CCND2, MAST3, CRYM, TAC3, CTXN1, MAL, USP41P, WNT7A, LRIG1, CPNE9, SEMA7A, USP18, CCKBR, MYL4, HLA-DQA2, SMOC1, PER1, PTGS2, RYR1,
KALRN, LPL, PRG4, SLC4A4, CHDH, EYA2, CNTN6, CKS1B, FJX1, KCNJ10, CPNE7, TRIB1, CCN4, TMEM132C, BMP1, ISG15, SPAG5, SMIM7, LDHD, STAP2, FAM131A, ZNF423, HTR1A, OLFM1, CEP128,
GBP3, KCNMA1, FBXW7, IDO1, EIF2AK2, XAF1, SLC6A4, ATP13A4, RASD2, TTYH1, GBP1, HLA-DQA1, AIFM3, RTN4RL1, DRD1, DNAAF11, TAFA1, MAPK12, RASGRP2, SPA17, NPNT, PMCHL2, RASGRF1, NECAB3, CAMK1G,
CLMN, ACY3, TRNAU1AP, MYH7, ARC, PSRC1, NPTXR, NR4A2, BHLHE40, CSPP1, GFRA2, EGR3
